Organism: Homo sapiens
Source: Enrichr library Proteomics Drug Atlas 2023
Set type: proteins whose abundance changes after treatment with a compound
Resource: https://www.nature.com/articles/s41587-022-01539-0

Up-regulated or higher (149):
- KLHDC8B (kelch domain containing 8B)
- SNCG (synuclein gamma)
- STX1A (syntaxin 1A)
- TOM1L2 (target of myb1 like 2 membrane trafficking protein)
- CERCAM (cerebral endothelial cell adhesion molecule)
- SELENOW (selenoprotein W)
- TXNRD3 (thioredoxin reductase 3)
- TNS4 (tensin 4)
- PDE2A (phosphodiesterase 2A)
- RBL2 (RB transcriptional corepressor like 2)
- CCN3 (cellular communication network factor 3)
- IGFBP6 (insulin like growth factor binding protein 6)
- CFAP58 (cilia and flagella associated protein 58)
- ZCCHC24 (zinc finger CCHC-type containing 24)
- ITGB8 (integrin subunit beta 8)
- PDCD4 (programmed cell death 4)
- GNPAT (glyceronephosphate O-acyltransferase)
- CDK4 (cyclin dependent kinase 4)
- GLRX (glutaredoxin)
- NUDT18 (nudix hydrolase 18)
- PIK3CD (phosphatidylinositol-4,5-bisphosphate 3-kinase catalytic subunit delta)
- COBL (cordon-bleu WH2 repeat protein)
- E2F3 (E2F transcription factor 3)
- LTBP3 (latent transforming growth factor beta binding protein 3)
- LAMB2 (laminin subunit beta 2)
- CCND1 (cyclin D1)
- QPCTL (glutaminyl-peptide cyclotransferase like)
- TJP3 (tight junction protein 3)
- TTC38 (tetratricopeptide repeat domain 38)
- PAQR7 (progestin and adipoQ receptor family member 7)
- HSH2D (hematopoietic SH2 domain containing)
- LYRM1 (LYR motif containing 1)
- PLEKHB1 (pleckstrin homology domain containing B1)
- MVP (major vault protein)
- CCDC158 (coiled-coil domain containing 158)
- TRNP1 (TMF1 regulated nuclear protein 1)
- TNFRSF6B (TNF receptor superfamily member 6b)
- PCDH1 (protocadherin 1)
- AMDHD1 (amidohydrolase domain containing 1)
- NAA80 (N-alpha-acetyltransferase 80, NatH catalytic subunit)
- CLK4 (CDC like kinase 4)
- ADAMTS7 (ADAM metallopeptidase with thrombospondin type 1 motif 7)
- PITPNM1 (phosphatidylinositol transfer protein membrane associated 1)
- PLCD1 (phospholipase C delta 1)
- COL18A1 (collagen type XVIII alpha 1 chain)
- THSD4 (thrombospondin type 1 domain containing 4)
- SH2B2 (SH2B adaptor protein 2)
- HID1 (HID1 domain containing)
- ITGB4 (integrin subunit beta 4)
- SLC35C1 (solute carrier family 35 member C1)
- PKHD1 (PKHD1 ciliary IPT domain containing fibrocystin/polyductin)
- ITPRIPL2 (ITPRIP like 2)
- ABCC3 (ATP binding cassette subfamily C member 3)
- MYO7B (myosin VIIB)
- SULT1A3 (sulfotransferase family 1A member 3)
- CDK18 (cyclin dependent kinase 18)
- LARGE2 (LARGE xylosyl- and glucuronyltransferase 2)
- FGF19 (fibroblast growth factor 19)
- L1CAM (L1 cell adhesion molecule)
- ABLIM2 (actin binding LIM protein family member 2)
- CLK1 (CDC like kinase 1)
- PLSCR3 (phospholipid scramblase 3)
- SLC43A2 (solute carrier family 43 member 2)
- B4GALT7 (beta-1,4-galactosyltransferase 7)
- LENG9 (leukocyte receptor cluster member 9)
- HOXB4 (homeobox B4)
- SHFL (shiftless antiviral inhibitor of ribosomal frameshifting)
- ESPN (espin)
- SYNPO (synaptopodin)
- ELMO3 (engulfment and cell motility 3)
- EPHX2 (epoxide hydrolase 2)
- DDX60L (DExD/H-box 60 like)
- SEMA3B (semaphorin 3B)
- S100A5 (S100 calcium binding protein A5)
- NOTCH3 (notch receptor 3)
- ABTB1 (ankyrin repeat and BTB domain containing 1)
- TMEM87B (transmembrane protein 87B)
- TYMP (thymidine phosphorylase)
- BBS9 (Bardet-Biedl syndrome 9)
- SGSH (N-sulfoglucosamine sulfohydrolase)
- PHYH (phytanoyl-CoA 2-hydroxylase)
- TRIM2 (tripartite motif containing 2)
- ACY1 (aminoacylase 1)
- WWOX (WW domain containing oxidoreductase)
- ANKRD2 (ankyrin repeat domain 2)
- CYP24A1 (cytochrome P450 family 24 subfamily A member 1)
- NRBP2 (nuclear receptor binding protein 2)
- APOBEC3F (apolipoprotein B mRNA editing enzyme catalytic subunit 3F)
- GALT (galactose-1-phosphate uridylyltransferase)
- AHNAK2 (AHNAK nucleoprotein 2)
- HELZ2 (helicase with zinc finger 2)
- ASIC1 (acid sensing ion channel subunit 1)
- AGAP2 (ArfGAP with GTPase domain, ankyrin repeat and PH domain 2)
- ARL14EPL (ARF like GTPase 14 effector protein like)
- MAST1 (microtubule associated serine/threonine kinase 1)
- SLC67A1 (solute carrier family 67 member 1)
- SYTL1 (synaptotagmin like 1)
- HSPG2 (heparan sulfate proteoglycan 2)
- TEP1 (telomerase associated protein 1)
- RNF181 (ring finger protein 181)
- MSLN (mesothelin)
- IMMP2L (inner mitochondrial membrane peptidase subunit 2)
- FSTL3 (follistatin like 3)
- H6PD (hexose-6-phosphate dehydrogenase/glucose 1-dehydrogenase)
- TACSTD2 (tumor associated calcium signal transducer 2)
- CCNE1 (cyclin E1)
- TM7SF2 (transmembrane 7 superfamily member 2)
- EVPL (envoplakin)
- ALS2CL (ALS2 C-terminal like)
- FBXL8 (F-box and leucine rich repeat protein 8)
- PTRH1 (peptidyl-tRNA hydrolase 1 homolog)
- NME3 (NME/NM23 nucleoside diphosphate kinase 3)
- OPTN (optineurin)
- CTTNBP2 (cortactin binding protein 2)
- SEMA3A (semaphorin 3A)
- CPA4 (carboxypeptidase A4)
- FAM117B (family with sequence similarity 117 member B)
- SARDH (sarcosine dehydrogenase)
- ADGRE2 (adhesion G protein-coupled receptor E2)
- TFDP2 (transcription factor Dp-2)
- KLK6 (kallikrein related peptidase 6)
- CEMIP (cell migration inducing hyaluronidase 1)
- DHRS1 (dehydrogenase/reductase 1)
- IFIH1 (interferon induced with helicase C domain 1)
- SLFN5 (schlafen family member 5)
- PPL (periplakin)
- CDK6 (cyclin dependent kinase 6)
- PPIC (peptidylprolyl isomerase C)
- VMA22 (vacuolar ATPase assembly factor VMA22)
- CUL7 (cullin 7)
- PGPEP1 (pyroglutamyl-peptidase I)
- IGFN1 (immunoglobulin like and fibronectin type III domain containing 1)
- RABAC1 (Rab acceptor 1)
- MSRB2 (methionine sulfoxide reductase B2)
- SPPL2B (signal peptide peptidase like 2B)
- RBM20 (RNA binding motif protein 20)
- RETSAT (retinol saturase)
- ARVCF (ARVCF delta catenin family member)
- TDG (thymine DNA glycosylase)
- SGSM3 (small G protein signaling modulator 3)
- ALDH3B1 (aldehyde dehydrogenase 3 family member B1)
- ARHGEF4 (Rho guanine nucleotide exchange factor 4)
- CILP2 (cartilage intermediate layer protein 2)
- SULT1A1 (sulfotransferase family 1A member 1)
- MEGF8 (multiple EGF like domains 8)
- SPATA20 (spermatogenesis associated 20)
- SUSD2 (sushi domain containing 2)
- CYP1A1 (cytochrome P450 family 1 subfamily A member 1)
- YPEL5 (yippee like 5)

Down-regulated or lower (148):
- SMTN (smoothelin)
- HELLS (helicase, lymphoid specific)
- RRM2 (ribonucleotide reductase regulatory subunit M2)
- H1-2 (H1.2 linker histone, cluster member)
- UBE2T (ubiquitin conjugating enzyme E2 T)
- SKA1 (spindle and kinetochore associated complex subunit 1)
- PBK (PDZ binding kinase)
- KIF20B (kinesin family member 20B)
- BUB1B (BUB1 mitotic checkpoint serine/threonine kinase B)
- DUOX1 (dual oxidase 1)
- CDC20 (cell division cycle 20)
- CCNA1 (cyclin A1)
- CHEK1 (checkpoint kinase 1)
- RAD51 (RAD51 recombinase)
- SGO1 (shugoshin 1)
- CLSPN (claspin)
- MND1 (meiotic nuclear divisions 1)
- DMTF1 (cyclin D binding myb like transcription factor 1)
- TEN1 (TEN1 subunit of CST complex)
- INCENP (inner centromere protein)
- GAS2L3 (growth arrest specific 2 like 3)
- CENPF (centromere protein F)
- PRDM16 (PR/SET domain 16)
- DDIT4 (DNA damage inducible transcript 4)
- TTK (TTK protein kinase)
- DONSON (DNA replication fork stabilization factor DONSON)
- BIRC5 (baculoviral IAP repeat containing 5)
- NEIL3 (nei like DNA glycosylase 3)
- ESPL1 (extra spindle pole bodies like 1, separase)
- PIF1 (PIF1 5'-to-3' DNA helicase)
- TP73 (tumor protein p73)
- PCLAF (PCNA clamp associated factor)
- ANLN (anillin, actin binding protein)
- TPX2 (TPX2 microtubule nucleation factor)
- E2F8 (E2F transcription factor 8)
- CDC7 (cell division cycle 7)
- KIF2C (kinesin family member 2C)
- PLK1 (polo like kinase 1)
- NCAPD2 (non-SMC condensin I complex subunit D2)
- SPAG5 (sperm associated antigen 5)
- CKAP2 (cytoskeleton associated protein 2)
- SPC25 (SPC25 component of NDC80 kinetochore complex)
- KIF20A (kinesin family member 20A)
- DLGAP5 (DLG associated protein 5)
- BUB1 (BUB1 mitotic checkpoint serine/threonine kinase)
- CDCA8 (cell division cycle associated 8)
- ZWINT (ZW10 interacting kinetochore protein)
- BRIP1 (BRCA1 interacting DNA helicase 1)
- ATAD2 (ATPase family AAA domain containing 2)
- CDCA5 (cell division cycle associated 5)
- PSRC1 (proline and serine rich coiled-coil 1)
- PRC1 (protein regulator of cytokinesis 1)
- CDKN3 (cyclin dependent kinase inhibitor 3)
- PHF19 (PHD finger protein 19)
- CENPU (centromere protein U)
- KIF4A (kinesin family member 4A)
- E2F7 (E2F transcription factor 7)
- MIS18BP1 (MIS18 binding protein 1)
- ARHGEF39 (Rho guanine nucleotide exchange factor 39)
- CHAF1B (chromatin assembly factor 1 subunit B)
- USP1 (ubiquitin specific peptidase 1)
- KIF11 (kinesin family member 11)
- CDC6 (cell division cycle 6)
- TYMS (thymidylate synthetase)
- CCNB1 (cyclin B1)
- CIT (citron rho-interacting serine/threonine kinase)
- JADE1 (jade family PHD finger 1)
- TOP2A (DNA topoisomerase II alpha)
- DEPDC1B (DEP domain containing 1B)
- G2E3 (G2/M-phase specific E3 ubiquitin protein ligase)
- FAM111B (FAM111 trypsin like peptidase B)
- CKS2 (CDC28 protein kinase regulatory subunit 2)
- PTTG1 (PTTG1 regulator of sister chromatid separation, securin)
- SKA3 (spindle and kinetochore associated complex subunit 3)
- WDR76 (WD repeat domain 76)
- H1-5 (H1.5 linker histone, cluster member)
- CCNE2 (cyclin E2)
- PSMC3IP (PSMC3 interacting protein)
- GTSE1 (G2 and S-phase expressed 1)
- MYBL2 (MYB proto-oncogene like 2)
- CENPH (centromere protein H)
- ARHGAP11A (Rho GTPase activating protein 11A)
- NUF2 (NUF2 component of NDC80 kinetochore complex)
- RGS3 (regulator of G protein signaling 3)
- GPSM2 (G protein signaling modulator 2)
- SUV39H1 (SUV39H1 histone lysine methyltransferase)
- H1-3 (H1.3 linker histone, cluster member)
- UBE2C (ubiquitin conjugating enzyme E2 C)
- ITGB3BP (integrin subunit beta 3 binding protein)
- KPNA2 (karyopherin subunit alpha 2)
- MCM10 (minichromosome maintenance 10 replication initiation factor)
- RIBC2 (RIB43A domain with coiled-coils 2)
- UBE2S (ubiquitin conjugating enzyme E2 S)
- SACK1D (scaffolding CK1 anchoring protein D)
- CCNB2 (cyclin B2)
- CDCA3 (cell division cycle associated 3)
- LRR1 (leucine rich repeat protein 1)
- CDCA7 (cell division cycle associated 7)
- SKA2 (spindle and kinetochore associated complex subunit 2)
- ARHGAP19 (Rho GTPase activating protein 19)
- PHF20 (PHD finger protein 20)
- DHFR (dihydrofolate reductase)
- CENPP (centromere protein P)
- NDFIP1 (Nedd4 family interacting protein 1)
- HOXA10 (homeobox A10)
- FOXM1 (forkhead box M1)
- AURKB (aurora kinase B)
- KNSTRN (kinetochore localized astrin (SPAG5) binding protein)
- AURKA (aurora kinase A)
- SHCBP1 (SHC binding and spindle associated 1)
- CCDC170 (coiled-coil domain containing 170)
- CDC25C (cell division cycle 25C)
- KIF23 (kinesin family member 23)
- RAD51AP1 (RAD51 associated protein 1)
- KIFC1 (kinesin family member C1)
- IQGAP3 (IQ motif containing GTPase activating protein 3)
- MASTL (microtubule associated serine/threonine kinase like)
- ASPM (assembly factor for spindle microtubules)
- ZGRF1 (zinc finger GRF-type containing 1)
- TK1 (thymidine kinase 1)
- CENPM (centromere protein M)
- MAFG (MAF bZIP transcription factor G)
- ECT2 (epithelial cell transforming 2)
- NUSAP1 (nucleolar and spindle associated protein 1)
- CDCA2 (cell division cycle associated 2)
- CCNF (cyclin F)
- PIMREG (PICALM interacting mitotic regulator)
- TOPBP1 (DNA topoisomerase II binding protein 1)
- UHRF1 (ubiquitin like with PHD and ring finger domains 1)
- CKAP2L (cytoskeleton associated protein 2L)
- NDC80 (NDC80 kinetochore complex component)
- MSL2 (MSL complex subunit 2)
- MCM9 (minichromosome maintenance 9 homologous recombination repair factor)
- RACGAP1 (Rac GTPase activating protein 1)
- HMMR (hyaluronan mediated motility receptor)
- MKI67 (marker of proliferation Ki-67)
- EXO1 (exonuclease 1)
- CCNA2 (cyclin A2)
- KIF22 (kinesin family member 22)
- NDOR1 (NADPH dependent diflavin oxidoreductase 1)
- KNL1 (kinetochore scaffold 1)
- USP37 (ubiquitin specific peptidase 37)
- ATAD2B (ATPase family AAA domain containing 2B)
- PRR11 (proline rich 11)
- HJURP (Holliday junction recognition protein)
- KIF14 (kinesin family member 14)
- DIAPH3 (diaphanous related formin 3)
- ITFG2 (integrin alpha FG-GAP repeat containing 2)

Gene set: Palbociclib
